Organism: Homo sapiens
Source: Enrichr library LINCS L1000 Chem Pert
Set type: genes differentially expressed after treatment with a drug or compound
Resource: https://clue.io/

Up-regulated or higher (107):
ADH5, AKR1B1, AMZ2, ANKRA2, AOX1, AP1S1, APBB1, APOE, ARHGAP25, ARPC2, ASB4, ATP11A, ATP2B1, ATP2B3, ATXN10, B4GALT4, BAHCC1, BATF, BBIP1, BCR, BLVRB, CA4, CACNG4, CACNG5, CARMIL1,
CBFA2T2, CCDC22, CDC40, CDHR1, CLCNKB, CLDN7, CYLD, DDB2, DDIT4, DDX28, DKK3, DNAI2, DPT, DSG2, DTNA, EDEM3, EIF6, ENDOU, EP400, ERLIN1, FAIM, FAM149B1, FAM234B, FASN, GABRA3,
GDF10, HAVCR1, HDAC6, HEBP1, HLA-C, HLA-DRA, HLF, HLTF, HNF4G, HNRNPAB, HTR5A, IL16, INF2, ING1, INSL6, ITGB1, ITGB3, ITGB4, JPT2, KAT6A, KCND3, KCNMA1, KLC2, KLK8, KRT34,
MCFD2, MIS18A, NAXD, NEMP1, NOSIP, NPDC1, NPR1, NR0B1, NR0B2, NR3C1, PGRMC1, PLCE1, PPFIBP2, PPP2R5D, PRPF18, PTK2B, PTPN12, PTPRC, RAB3GAP1, REEP5, RHOV, SH3BP5, STUM, SYNGR3, TBC1D1,
TFPI, UBQLN2, URI1, WASHC5, ZNF329, ZWILCH, ZWINT

Down-regulated or lower (83):
ABHD5, PSME2, CYP2C9, ATP6V0C, IPO13, FH, CIITA, FDPS, CSRP1, DMP1, AFF1, ABCC8, ABR, GABPB1-IT1, FEM1C, ALMS1, C6orf62, ZP2, CAPNS1, BAD, CRYZ, PLXNA1, IGHM, GP2, ABCC6,
ANK2, MELK, STAT5B, HPRT1, ADD3, PPP1R14B, AMOT, COG7, CHIC2, IKBKE, BIRC3, CPNE6, ZNF93, PPID, HNRNPH2, FGFR1, DHX38, LSR, CCT8L2, NPY, BBS7, MCOLN1, COASY, TOP2A, CENPC,
VAPB, ABCC3, CYP2A7P1, GRM4, ATP6V1D, ZNHIT1, CILP, NIBAN1, FERMT2, RFPL2, ICAM3, DBP, CALCRL, COL10A1, CDC14B, GAP43, ATP9A, FPR3, HSPH1, QTGAL, EML3, ZPBP, CTAG2, IL1B, RNH1,
IGF2R, DKK3, SLC3A2, CAPRIN1, CD7, CCZ1, PKLR, TFDP1

Set: CPC004 HEPG2 6H-dorsomorphin dihydrochloride-10.0
